# CRCGN008_HEPG2_24H:O24

Organism: Homo sapiens
Source: Harmonizome dataset Carcinogenome Chemical Perturbation Carcinogenicity Signatures
Set type: small molecule perturbation
Association: gene-small molecule perturbation associations by differential expression of gene following small molecule perturbation
Measurement: gene expression by L1000 assay

1-hydroxyanthraquinone 1.25 um perturbation at 24 h in HEPG2 (Carcinogenome)

Increased expression (23):
P4HTM, NOTCH1, HERC6, NUDT9, ADRB2, PEX11A, MAP7, PFKL, SNAP25, SLC27A3, USP6NL, CYCS, IPO13, POLE2, NDRG1, CEBPD, NFKBIE, CSNK1A1, HSPA1A, FAM53C, WDTC1, SELENOW, TLR4

Decreased expression (22):
OXA1L, PPP2R3C, CDC20, IARS2, CNDP2, ZMIZ1, DNTTIP2, GNAS, TLE1, HLA-DMA, LOC124907782, NRIP1, DDX3Y, FIS1, AURKB, ST6GALNAC2, CD63, RIPPLY3, UBL3, BACH2, CLEC2D, CD5L
